CPC006 SKMEL28 6H-BRD-K52075040-44.4
Homo sapiens, Enrichr library LINCS L1000 Chem Pert

Set type: genes differentially expressed after treatment with a drug or compound
Resource: https://clue.io/

Up-regulated or higher (110):
- KLHL11 (kelch like family member 11)
- HSPA1L (heat shock protein family A (Hsp70) member 1 like)
- STX1A (syntaxin 1A)
- APOE (apolipoprotein E)
- NCR3 (natural cytotoxicity triggering receptor 3)
- GINS3 (GINS complex subunit 3)
- HNF4G (hepatocyte nuclear factor 4 gamma)
- CORO1A (coronin 1A)
- ZNF586 (zinc finger protein 586)
- HSP90B1 (heat shock protein 90 beta family member 1)
- DICER1 (dicer 1, ribonuclease III)
- CLEC16A (C-type lectin domain containing 16A)
- FOXC2 (forkhead box C2)
- PRCP (prolylcarboxypeptidase)
- CPOX (coproporphyrinogen oxidase)
- ANP32A (acidic nuclear phosphoprotein 32 family member A)
- TGM3 (transglutaminase 3)
- CCHCR1 (coiled-coil alpha-helical rod protein 1)
- SNHG20 (small nucleolar RNA host gene 20)
- HMBS (hydroxymethylbilane synthase)
- RAD50 (RAD50 double strand break repair protein)
- ACTL7A (actin like 7A)
- CNTN1 (contactin 1)
- UTP14A (UTP14A small subunit processome component)
- NPAS1 (neuronal PAS domain protein 1)
- APBA1 (amyloid beta precursor protein binding family A member 1)
- ZSWIM1 (zinc finger SWIM-type containing 1)
- SYNGR3 (synaptogyrin 3)
- PLXNA1 (plexin A1)
- CYP51A1 (cytochrome P450 family 51 subfamily A member 1)
- WASHC3 (WASH complex subunit 3)
- UBQLN2 (ubiquilin 2)
- CDH3 (cadherin 3)
- DMWD (DM1 locus, WD repeat containing)
- PAGR1 (PAXIP1 associated glutamate rich protein 1)
- NTRK2 (neurotrophic receptor tyrosine kinase 2)
- AQP1 (aquaporin 1 (Colton blood group))
- HAVCR1 (hepatitis A virus cellular receptor 1)
- HERC6 (HECT and RLD domain containing E3 ubiquitin protein ligase family member 6)
- C5 (complement C5)
- ICAM2 (intercellular adhesion molecule 2)
- ZWINT (ZW10 interacting kinetochore protein)
- NPHP4 (nephrocystin 4)
- RASA1 (RAS p21 protein activator 1)
- CPNE6 (copine 6)
- SMC3 (structural maintenance of chromosomes 3)
- CASKIN2 (CASK interacting protein 2)
- GJB3 (gap junction protein beta 3)
- IL13RA1 (interleukin 13 receptor subunit alpha 1)
- NRXN2 (neurexin 2)
- H2BC8 (H2B clustered histone 8)
- ADH5 (alcohol dehydrogenase 5 (class III), chi polypeptide)
- UBE2C (ubiquitin conjugating enzyme E2 C)
- DSG2 (desmoglein 2)
- GRK6 (G protein-coupled receptor kinase 6)
- ABCA6 (ATP binding cassette subfamily A member 6)
- AP2S1 (adaptor related protein complex 2 subunit sigma 1)
- KATNA1 (katanin catalytic subunit A1)
- RFPL2 (ret finger protein like 2)
- BAP1 (BRCA1 associated deubiquitinase 1)
- CLIP1 (CAP-Gly domain containing linker protein 1)
- ZSCAN5A (zinc finger and SCAN domain containing 5A)
- AAK1 (AP2 associated kinase 1)
- PWP1 (PWP1 homolog, endonuclein)
- ABCA5 (ATP binding cassette subfamily A member 5)
- ARSD (arylsulfatase D)
- ELAC2 (elaC ribonuclease Z 2)
- CD4 (CD4 molecule)
- PMEPA1 (prostate transmembrane protein, androgen induced 1)
- TADA3 (transcriptional adaptor 3)
- HSPH1 (heat shock protein family H (Hsp110) member 1)
- MAP2K2 (mitogen-activated protein kinase kinase 2)
- CD44 (CD44 molecule (IN blood group))
- NFIB (nuclear factor I B)
- PTK2B (protein tyrosine kinase 2 beta)
- CD93 (CD93 molecule)
- GNAQ (G protein subunit alpha q)
- CCL25 (C-C motif chemokine ligand 25)
- PLXDC1 (plexin domain containing 1)
- MNAT1 (MNAT1 component of CDK activating kinase)
- ZWILCH (zwilch kinetochore protein)
- GPR22 (G protein-coupled receptor 22)
- ALDH18A1 (aldehyde dehydrogenase 18 family member A1)
- PBX1 (PBX homeobox 1)
- CD7 (CD7 molecule)
- MELK (maternal embryonic leucine zipper kinase)
- IGHM (immunoglobulin heavy constant mu)
- NREP (neuronal regeneration related protein)
- PHGDH (phosphoglycerate dehydrogenase)
- LAP3 (leucine aminopeptidase 3)
- RFX1 (regulatory factor X1)
- HOMER2 (homer scaffold protein 2)
- ATP6V1E1 (ATPase H+ transporting V1 subunit E1)
- COPZ2 (coat protein complex I subunit zeta 2)
- PRR14L (proline rich 14 like)
- BHMT (betaine--homocysteine S-methyltransferase)
- ZXDB (zinc finger X-linked duplicated B)
- DTNA (dystrobrevin alpha)
- LDLRAP1 (low density lipoprotein receptor adaptor protein 1)
- BMP10 (bone morphogenetic protein 10)
- NOX4 (NADPH oxidase 4)
- HUNK (hormonally up-regulated Neu-associated kinase)
- RBM15B (RNA binding motif protein 15B)
- ZXDC (ZXD family zinc finger C)
- LSM14A (LSM14A mRNA processing body assembly factor)
- TJAP1 (tight junction associated protein 1)
- HEMK1 (HemK methyltransferase 1, mitochondrial release factors N(5)-glutamine)
- IFNGR1 (interferon gamma receptor 1)
- AMDHD2 (amidohydrolase domain containing 2)
- C11orf71 (chromosome 11 open reading frame 71)

Down-regulated or lower (66):
ABCA2, ABHD2, ACHE, ADAM20, ADAM28, ADI1, ADM, ALDH3B1, ALDH4A1, AP1M2, AP2S1, ASB1, ASGR2, ATXN7L1, BCAT1, BCKDHB, BCL7A, BLNK, BLOC1S1, BLVRA, CAMSAP1, CEACAM5, CEP85, CHRD, CNDP2,
CORT, COTL1, CSGALNACT2, CYP2A7, DCAF8, DEGS1, DHRS9, DLGAP1, DYNC2LI1, DZIP1, EBP, ELK1, ENOPH1, ERBB3, FCGR2C, FOXD2, FXR1, GFPT1, GLRX, GNA11, GRIN1, HESX1, HTR5A, IL16, ITFG2,
LAX1, MACROH2A1, NALF2, NGRN, NRIP3, OR10J1, OXA1L, OXCT1, PGM1, PSMC3IP, RAB27A, RRP1B, STAT5B, SUV39H1, TGM1, ZNF821
